Organism: Homo sapiens
Source: Harmonizome dataset NIBR DRUG-seq U2OS MoA Box Gene Expression Profiles
Set type: drug perturbation
Association: gene-drug perturbation associations by differential expression of gene following drug perturbation
Measurement: gene expression by RNA-seq

Increased expression (2):
- EEF1D (eukaryotic translation elongation factor 1 delta)
- TMA7 (translation machinery associated 7 homolog)

Decreased expression (8):
- FDFT1 (farnesyl-diphosphate farnesyltransferase 1)
- SCD (stearoyl-CoA desaturase)
- JPT1 (Jupiter microtubule associated homolog 1)
- DHRS2 (dehydrogenase/reductase 2)
- ERG28 (ergosterol biosynthesis 28 homolog)
- BPTF (bromodomain PHD finger transcription factor)
- HMGCS1 (3-hydroxy-3-methylglutaryl-CoA synthase 1)
- RRM2 (ribonucleotide reductase regulatory subunit M2)

Gene list: BA-89-SR63_10uM
Dose=10uM, Pexidartinib, CSF1R inhibitor targeting CSF1R (Novartis, 25151352)
Link: https://pubchem.ncbi.nlm.nih.gov/compound/25151352
